Organism: Rattus norvegicus
Source: Enrichr library DrugMatrix
Set type: genes differentially expressed in rat or human cells and tissues after a compound
Resource: https://ntp.niehs.nih.gov/drugmatrix/

Up-regulated or higher (301):
Acaa2, Acta1, Acyp1, Adora3, Aif1, Alad, Alas2, Alpk3, Anapc15, Anapc5, Apoa1, Arf4, Arhgdib, Asic3, Asns, Asxl1, Atp13a1, Atp1a3, Atp5f1d, Atp5mc3, Atp5pb, Atp5po, Atp6v1c1, Baat, Babam1,
Bacc1, Banf1, Bcas2, Bpgm, Brd2, Bri3, Bzw1, C1qa, C1qb, C1qc, Canx, Capn15, Carhsp1, Casq1, Ccl6, Ccna2, Ccni, Cd320, Cd47, Cd53, Cd63, Cdc42, Cdk1, Cdkn2c, Cdr2,
Cebpd, Chst12, Ckap5, Ckm, Clns1a, Cma1, Cndp1, Coa5, Col9a2, Copb2, Cox14, Cox19, Cpne3, Ctnnbl1, Cxhxorf38, Cyb5a, Dapk1, Ddx24, Ddx27, Dhrs1, Dnase1l3, Dnpep, Dohh, Dpm2, Dusp2,
Dynll1, Eif2b4, Eif3g, Eif4e2, Eif4g2, Exoc3l4, Faap24, Fam89b, Farsb, Fbh1, Fcgrt, Fcna, Fech, Fip1l1, Fn3k, Fth1, Gadd45a, Gapvd1, Gars1, Gata1, Ghdc, Gins1, Gldc, Gpnmb, Gss,
Gsta2, Gstp1, Gypc, Hacd2, Hal, Hbs1l, Hemgn, Hipk1, Hmga2, Hmgb2, Hmox1, Hopx, Hrg, Hspe1, Idh3g, Immt, Inpp5f, Iqgap3, Itpa, Jade1, Kansl2, Kat2b, Katnbl1, Kcna2, Pnp,
Lage3, Lamtor1, Ldha, Lgals3bp, Lrba, Lsp1, Lypla2, Maf1, Marcks, Mbd3, Mdc1, Med1, Med25, Mgat1, Mgat3, Mgst1, Mkrn1, Mmp2, Mob2, Mpp1, Mrpl16, Mrpl17, Mrpl18, Mrpl45, Mrps12,
Mrps16, Mrps24, Mrps5, Msrb1, Mybl2, Myl11, Nap1l4, Ncln, Ndufaf8, Ndufb11, Ndufb8, Ndufs7, Nedd4, Nherf1, Nipsnap3a, Nkg7, Nlgn2, Nme1, Notch2, Nptxr, Nxt1, Or7a38e, Orm1, Papss1, Pcna,
Pdcd6ip, Pecr, Phospho1, Pip4k2a, Pip5k1c, Pkd2, Pklr, Pld2, Pnrc2, Pola2, Pole4, Polr2g, Polr2i, Popdc2, Ppa1, Ppm1a, Ppp1cc, Ppp2r1b, Ppp3ca, Ppp4r3a, Prc1, Prdx2, Prdx4, Prelid1, Prf1,
Prg2, Prpsap2, Psma5, Psma6, Psmb9, Psmc1, Psmd11, Psmd3, Psmd4, Psmd6, Psme1, Psmg1, Pttg1ip, Puf60, Racgap1, Rai14, Rassf5, Rbm17, Rbm22, RGD1561181, RGD1563521, RGD1564906, Rgr, Rheb, Rhog,
Rnf10, Rnf114, Rnf5, Rpl12, Rpl21, Rpl23, Rpl39, Rpp30, Rps10, Rps19, Rps20, Rps6, Rraga, Rrp7a, RT1-Da, Scn4a, Scoc, Selenop, Serpini2, Sert1, Sft2d1, Shmt2, Slc25a21, Slc40a1, Slc6a18,
Slc7a7, Smad5, Smc3, Smco4, Smox, Smpd1, Snrpa, Snx3, Snx5, Sod1, Spc25, Srgn, Srsf11, Ssna1, Stat2, Stmp1, Stradb, Sub1, Sumo3, Taldo1, Tcp1, Thpol1, Timm23, Tjap1, Tk1,
Tmem158, Tmem176a, Tnf, Tnni2, Tomm22, Tprg1l, Trappc1, Ttc1, Tubb4b, Tubb5, Txn1, Ubqln1, Ubqln4, Ucp2, Uqcrc2, Urah, Urod, Usp5, Utp3, Vdac2, Vps29, Vps51, Wbp2, Ypel3, Ypel4,
Zmat2

Down-regulated or lower (299):
Emb, Nr1h2, Ybx1, Ifrd1, Hnrnpk, Tln1, Cnn2, Tgoln2, Ptpn11, Coxfa4l3, Jchain, Minpp1, Trak2, Fam76a, Ybx3, Wapl, Abcb10, Psmc2, Adsl, Atp5mc1, Cotl1, Usp32, Rab24, Rbm8a, Prcp,
Dhrs11, Limd2, Rpl6, Mta2, Tmem50a, Cops4, Tpm4, Akap12, Rps8, Khk, Psmb4, Arrb2, Cd37, Skap2, Cul3, Dazap1, Nme2, Rpl32, Cdc50a, Cr1l, Cnppd1, Akap17a, Rpl29, Cdc25b, Pan3,
Dnajc3, Zfand6, Cblb, Tfrc, Rnf130, Hectd1, Akap8, Nap1l1, Uso1, Cpeb4, Mmp14, Nfe2, Gabarap, Snw1, Macir, Lbr, Etnk1, Swi5, Rbm3, Gripap1, Zfp638, Btf3, Kel, Ndufb7, Ggh,
Topbp1, Ptpn6, Ctbp1, Lgals3, Xpo1, Pts, Septin2, Fhl1, Calm2, Zcchc7, Rps11, Pglyrp1, Srsf5, Selenoh, Atp5mf, Rpia, Rsad2, Brk1, Gmfg, Tardbp, Sparc, Raly, Dut, Tfam, Plac8,
Sfpq, Lcn2, Hspa5, Gusb, Gle1, Uqcc2, Lcp1, Stmn1, Lsm5, Hmbs, Plbd1, Igfbp5, Atp6v0b, Prr13, Ywhae, Selenof, Ankrd13c, Ptpn18, LOC120102456, Xpo7, Nup210, Cln8, Klc1, Ogt, Myh9,
Auh, Ppp1r21, Hnrnpu, Sike1, Ran, Pabir1, Eif5, Diaph1, Wdr13, LOC366772, Dync1i2, Dhx38, Mag, Eef1g, Chchd3, Axin1, Manf, Pgam1, Nop10, Zc3h15-ps3, Ifit1, Syvn1, Kifc1, Cox7b, H2ax,
Krcc1, Ldhal1, Sdcbp, Hypk, Tpt1, Son, Hmgb1, Bnip3l, Rnaset2, Rps17, Fam111a, Cfl1, Etfb, Anxa1, Arl6ip5, Tagln2, Rsbn1, Wipf1, Sod2, Tcp11l2, Sh3bgrl3, Rb1, Smap2, Anapc2, Arl5c,
Os9, Vim, P4hb, Tmod1, Prph, Dot1l, Rpsa, Tmcc2, Clk4, Mki67, Csrp1, Vdac3, Spcs3, Clta, Dnmt1, Rbbp7, S100a9, Arpc1b, Eif5b-ps1, Fgl2, Itgb1, Ewsr1, Ddx39a, Abtb1, Rps3a,
Ppp1cb, Slc30a9, Tyrobp, Npy, Rps7-ps20, Tbce, S100a4, Uba2, Il16, Ncaph2, Rnps1, Septin5, Arap1, Glul, Cnot10, Pdia3, Arhgef18, Stk10, Cltc, Uqcrh, Dstn, Usp14, Rps15, Park7, Tmed2,
Atp5f1a, Plcg2, Col1a1, Lyz2, Pgap6, Lcp2, Nedd4l, Nudt4, Use1, Ca2, Usp33, Cd74, Memo1, Cdca4, Serp1, Pacc1, Ccnt2, Fcmr, Trpm7, Cic, Fgf9, F5, Rbm10, Hspa8, Ncapd2,
Gdi2, Med24, Rbm39, Brd7, Serf2, HIAT1, Ceacam1, Wdr1, Lrg1, Resf1, Psme4, Kpna3, Vmp1, Tspan3, Eef1b2, Rpl35a, Atp5f1c, Vsir, Fcnb, Zfp260, Ube2j2, Cops2, Hk1, Ctsz, Sptbn1,
Unc93b1, St3gal5, Lig4, Tm9sf1, Vwf, Mxd4, Cdipt, Runx1, Bcap31, Ciao2a, Gnai3, Myo9b, Prpf38b, Rasa3, Irak1, Tpcn1, Rab27a, Fam120a, Eef2, Jmjd1c, Fbxw5, Tacc3, H2az2, Fam117a

Set: Bisphenol A-100 mg/kg in Corn Oil-Rat-Bone marrow-1d
